Organism: Homo sapiens
Source: BioGRID ORCS
Library: Avana (CRISPRn, knockout, Cas9)
Format: Pool, negative selection
Genes scored: 17670
Analysis: CERES
Hit criterion: Score.2 (FDR) < 0.05
Study: Meyers RM (2017), PMID 29083409

Hits (2123):
TBC1D3C RAN RPL12 WEE1 POLR2L NCBP2 SNRPD1 PSMB3 SNRPF DBR1 EIF2S1 POLR1C RPS20 RPL23 GINS2 EEF2 SS18L2 RPS6 CCT3 SARS1 PSMA3 PSMA1 CDC123 ZMAT2 RPL4
NIP7 LSM2 PRPF19 TXNL4A RPL37 PCNA RPS11 AIRIM YARS1 AARS1 POLR2J KIF11 CDC16 DDB1 ANAPC11 RACK1 PSMD14 SNAPC1 LRR1 SOD1 HNRNPK PHF5A PAFAH1B1 PRPF8 FARSB
YRDC MYC CDC45 RRM2 MED11 ATP6V1B2 PSMA6 CDC27 MASTL CHAF1B SF3B5 SF1 ETF1 RNGTT CLNS1A ESPL1 CDK1 GINS1 KPNB1 PSMB6 PSMD7 RPL8 DYNLRB1 NCAPG DNAJC17
RFC2 ATP1A1 PRELID1 ATP6V0C MMS22L RPAIN ATP2A2 OSGEP COPB1 FCF1 DONSON VCP SNRPB LUC7L3 RBM22 CCT4 RPS9 GEMIN5 WDR82 RUVBL1 NSF XAB2 MAK16 COPS6 RPL18
MCM7 PSMG4 VPS25 UTP4 GTF2B SF3A1 CSNK2B TRAPPC1 SUPT6H RFC3 ANKLE2 COPA NOP58 WDR43 PSMD6 ECT2 NUP93 POLE2 BUB3 CDC23 TRNT1 CDC7 SPC24 SNRPA1 PSMA2
SNRPG BUB1B NDC80 MED30 SYS1 NUP43 MARS2 PSMC6 THAP1 TSR1 RPL9 SFPQ ATP6V1F CDCA8 DHX37 LONP1 SEC13 PPWD1 ATP6V1A SNRNP200 FAU UBTF SNAPC3 POLR3A POLR3H
DDX49 CHMP6 CLTC SMC2 DTYMK DDX55 BUD23 NARS1 PUF60 KARS1 INTS9 RPP21 NUF2 DDX56 EIF3A TOP2A TAF6 TUBB GPN1 POLR2A SMU1 POLR2I AURKB SNRPD2 PCBP2
UTP15 RUVBL2 TONSL PSMD4 POLR2E POLR3B HAUS1 NEDD8 INTS11 PDRG1 TRRAP CDK7 TBCB DDX47 CHMP2A EIF2B3 POLR3K RPL7 PRIM1 NEDD1 CDC5L BUD31 DYNC1H1 TXN CDC20
DTL EXOSC8 TBC1D3H TRIAP1 POLR2D RPL27 SRSF2 CTCF SAP30BP MRPL21 GUK1 RPL14 XRCC6 SRSF7 RBBP8 SNRNP35 BRF2 SUPV3L1 PMPCA VARS1 MTBP RPS29 POLR3F SAE1 RRM1
COPS5 PWP2 ECD ALG11 SNRPE NFS1 RACGAP1 PSMA5 PSMB4 SPOUT1 RPL32 SRP14 SDE2 PGD TICRR PELP1 RBM8A MIS18BP1 NUDT21 TARS1 MCM5 YARS2 IPO11 SF3B4 PSMD3
COPB2 BIRC5 THOC7 POLD3 LTO1 DHPS PPP1R12A CIAO3 TNPO3 SRSF3 RPS13 SBDS RABGGTB CRNKL1 PSMA4 CPSF4 POLR2B RPL5 MARS1 PSMA7 CPSF2 XPO1 CWC22 NCBP1 GNL2
TIMM10 UBL5 RPL10A KRAS GPN2 CHD4 EIF1AD CFAP298 WDR77 NOP56 POP5 SNRNP25 ACTL6A WDR18 NOP10 RPLP0 EIF4A1 TINF2 PSMB5 RPS15A CHEK1 RPL11 SEH1L ALDOA ERH
PSMD11 NELFB CENPN CKAP5 HARS1 CHERP SRSF11 UBE2M DAD1 RABGGTA NIFK ORC6 HAUS5 TRMT112 RNPC3 MRPL57 UBA2 PPA1 DNM2 FEN1 RPAP1 PTPN23 TMED7 MTOR ZNF830
KRI1 SRP54 NDUFS5 SLC39A7 DHX8 HDAC3 POLR2G WBP11 SF3B3 RARS2 METTL16 H3C15 PFDN6 TCP1 MDN1 PRPF31 RAD21 UBR4 CDK9 EIF3CL RPS16 CARS1 CENPW HSPA9 SMG1
RPE NOP2 DPAGT1 MTREX CIAO1 GTF2A2 SF3A2 U2AF1 PSMC3 HNRNPH1 RSL24D1 TUBGCP2 CPSF1 SNW1 SRP72 PLA2G10 RPL24 LYRM4 CRCP HNRNPC YJU2 URB1 AFG2B ISCU RPS25
PIK3C3 SCFD1 SNRPC PRC1 NACA ATP6V1G1 RPL18A ELP1 PLK1 PRELID3B DDX41 RBM28 RAE1 RBM25 MRTO4 PSMD13 PPP1R8 IARS1 RPA1 EIF3I NAE1 EIF5 TAF5 GTPBP4 NAA50
RPS8 CSE1L PCID2 SNF8 CDC42 AURKA MAD2L2 PRMT1 TRAPPC3 CCNA2 DDX10 SLU7 DUT MRPL39 DDX54 COPE WDR12 EIF3E DHX15 RPS3 GEMIN6 SRSF1 GGPS1 RMP64 MRPL33
DPH3 SNRPD3 ANAPC2 RPS19 UBE2N RPS28 SSRP1 IK ACTR6 KIF23 NHLRC2 COPG1 MRPL43 SLC7A5 CACTIN PCBP1 RCC1 RPS24 PAK1IP1 PSMG2 PRPF38A TTC27 TUT1 PDCD11 RPS3A
NOL10 U2AF2 SF3B1 XRN2 ATP6V0B PPP2R1A CAPZB WARS1 ADSL RPL27A RPL7A SMG6 POLR1B COPS3 SEPHS2 POLE CMTR1 UFD1 THOC1 RRP12 ELP5 KANSL3 POLD1 ZNHIT2 ALG2
HARS2 RPL26 SNAPC5 RNMT ELP3 INTS3 GSPT1 POLR1E HAUS6 LETM1 HEATR1 RPS12 DCTN5 COPS8 ARL2 TRAPPC4 DCTN6 QARS1 AP2M1 TARS2 GINS3 GAPDH PRPF38B WDR74 NMD3
RPL19 TOMM22 KANSL2 TBCA LSM7 TBCC PPP1R2 GRPEL1 PMPCB SEC61A1 PDCD2 CHAF1A IMP3 CENPK ZPR1 CDIPT CENATAC ELOB ATP6V1E1 EIF4A3 SUPT5H DDX24 MED26 TARDBP NOC3L
SMC4 SENP6 SMARCB1 CRKL UTP20 YKT6 EMC3 AFG3L2 NCAPH2 RPL23A PABPC1 SMC3 NAA15 CTDP1 MFAP1 RPL37A CNOT3 RPL3 PSMC5 EIF5A WDR75 AHCY MNAT1 NOL9 RPP40
RPS17 SNU13 CCT2 RPL35 TUBG1 DYNC1I2 METTL14 FMC1-LUC7L2 GTF3A AARS2 NDUFS1 VPS13D CIAPIN1 SYMPK PMF1 NDOR1 MED4 RSL1D1 ARCN1 WDR5 BYSL SGO1 RPL31 DMAP1 NDUFB6
DDX42 TOP3A VMP1 EPRS1 MED8 SAP18 GTF2E1 PRPF6 NUS1 NPLOC4 PSMD2 CHCHD4 CDC40 UBE2I UBE2L3 TANGO6 ATP6V1D RBBP5 CINP NCAPG2 TIMELESS HSPE1 AHCTF1 PKM LSM8
ALG14 EARS2 SSU72 TOPBP1 RPLP2 PRMT5 NUP35 POLR1A RPL36 MIS18A TRAPPC11 BRD4 ILF2 ARMC7 RBM39 DARS1 RPS27A SRBD1 CSTF1 VPS41 SHQ1 MRPS11 PFDN1 NSA2 RPS18
TAF7 SBNO1 LSM4 CTU2 FNTB SACM1L NOP14 PFN1 FBL MCM4 SNAPC2 PAM16 IFITM3 MED6 CIAO2B RPL34 NCAPD3 RPS14 WDR55 HSPD1 RPL13 NRDE2 MVK TTC4 SUMO2
RTCB PPP1R15B INTS4 EXOSC6 PPP2CA PPP4C CHMP5 NUP205 TTK EXOSC4 LRPPRC EEF1A1 RPN1 ZNF207 EIF4E TAF1C NUP85 ELP6 COPZ1 SYF2 CDC6 VPS33A COX7C PYROXD1 RPA3
NUP133 DHDDS MRPS5 FARS2 POLR2C RPS15 POLR1H ZBTB11 ZMAT5 ACTR2 CLP1 ISY1 RPL17 TRAPPC8 PHB2 RIOK1 GARS1 KRABD5 MRPL10 IPPK SNRNP70 BRIX1 IPO13 WDR7 MRGBP
ATP5F1C CENPH RMI1 MRPS16 CPSF3 LSM6 NLE1 GBF1 RFT1 SDHB PPP6C PNPT1 CHMP4B ESF1 EIF2B1 JAZF1 KIN DDX23 PDAP1 CDK4 DDX27 MIS12 RPS5 ARPC4 EWSR1
GPN3 CUL1 UQCRFS1 H2BC11 SRRM1 RFC5 RTRAF ARIH1 GTF2E2 ERAL1 SCAP DNM1L MTPAP UBAP1 POLR2F PHB1 COA7 GINS4 EFTUD2 AP2S1 PI4KA TUBGCP3 USP36 LSM3 PRPF4
RTF2 YPEL5 TMA16 EIF3H NOL6 ANKRD20A2P GMPS NAPG HAUS4 RRN3 GFM1 HIRA SASS6 PAXBP1 NOP16 MGAT1 CYC1 HNRNPM VPS18 SMN2 EXOSC2 BORA ABCE1 CDT1 HSPA5
EIF3G SRSF10 HAUS3 SNIP1 NDC1 WDR3 ATP5F1E MPHOSPH10 SPC25 MRPL18 UPF2 MCM2 PLK4 COG3 MCM3AP DNAAF10 FASTKD5 URM1 GRWD1 ISCA2 ATP6V1C1 EIF2B5 THOC3 EXOSC3 YEATS4
LSG1 RPF1 PABPN1 RPSA PFDN2 MRPL4 CUL2 RPF2 USPL1 CCND1 NOC4L TTI1 METTL3 RBM48 PRPF3 EIF3D IMP4 KTI12 BRF1 MOCS3 TPX2 VPS28 PPP1R10 NDUFB4 ZNG1B
ERCC2 INCENP GMPPB PPP1R11 SMNDC1 RNPS1 SUGP1 ILF3 NBAS PRORP EXOSC10 VMA12 MRPL38 MRPL49 SKP1 POLR2K MRPS12 INTS5 CCNH UTP3 ZC3H8 RBM14 PWP1 MRPS24 NVL
TAMM41 NUTF2 SNRNP27 USP5 COPS4 TFB2M CTNNBL1 NFYC EEF1B2 PKMYT1 FOXD4 CEP192 POLA2 DDX11 PSMB2 HYOU1 EIF1 CDC37 MRPS23 PSMG3 USP8 MMS19 MRPL15 MRPL45 KRR1
CFLAR EP400 MVD AQP7 ATP6V1H DENR U2SURP UQCRH PSMD12 MRPL35 RPA2 EBNA1BP2 TAF10 PFAS COQ4 SPCS3 TRPM7 OR4F4 MRPS6 MED18 IDH3A NELFA NDUFB10 GEMIN4 CYCS
WDHD1 PPIL1 RRP1 SDHD UMPS RAD51 LARS1 PNKP ATF4 EIF2B2 RUMY2 CCAR1 IARS2 ANAPC5 PLRG1 MRPS21 TPRKB YEATS2 DSN1 KAT8 MED9 TOP1 VARS2 PTPA VIRMA
DDX21 RPL7L1 PSMC1 EIF3B DNAJC8 POLR1F SART3 RPAP2 PSMG1 UQCRC2 HINFP DNAJA3 CTPS1 COX17 RRS1 EIF3M RPAP3 RBM19 PRKRA TLN1 ADAT2 PSMD1 SLC7A6OS SARS2 TFIP11
EIF6 RPL36AL DCTN3 CHMP7 IPO9 SON RANGAP1 EXOSC5 RPP14 TBCD PTCD3 TUBA1C TUBGCP5 EEF1G RPN2 PPAN RPL6 ACTR10 EIF2B4 MRPS31 NDUFB8 TTC1 ZNF676 DHX33 ZBTB35
NAPA DDOST PSMC2 APC MRPL27 RBAK-RBAKDN PGAM1 ELAC2 WNK1 ARPC3 BMS1 NUP107 ATIC POLR2H NDUFA8 C19orf53 MRPS22 CNOT1 CNOT9 ZCRB1 NUP88 STX5 BAP1 POLD2 XPO5
DHODH NOL8 VHL SMG5 RPL38 FIP1L1 VRK1 ROMO1 MRPS9 ISCA1 YJU2B PSMB7 UBA3 SUPT16H DDX51 KNL1 HAUS8 SF3A3 KIF20A RPL15 SEC61G RAD51D STX18 DICER1 HGS
GGTLC2 SKA3 DDX5 POLR3D RABIF H2BC13 ST20-MTHFS BCS1L PNN INTS7 SF3B2 ARGLU1 SGF29 KIF18A HYPK POLR3E SLC35B1 WDR46 BCLAF1 RRP7A GPS1 COX5B FNTA ING3 RBM17
NUP98 UTP18 TWNK INTS1 TFAM SNUPN TERF2 GTF2A1 NFYB MRPL34 MBTPS1 RAD17 MRPS18B RBM42 DCTN2 SURF6 PGS1 NDUFA11 COP1 MRPL12 PSMB1 DET1 PAF1 NAA35 BARD1
MRPL14 RPS23 RPTOR ACTR8 NSMCE2 MAT2A TAF2 FBXO5 ESS2 LEO1 RPLP1 PYM1 HEMK2 CCT8 CDAN1 ANAPC1 ACTR1A TOMM40 UQCRC1 NRF1 MRPL41 MRPL55 SEC16A MRPS28 SDHC
H3C13 MRPS7 COX6C IPO7 SCD TSG101 AAMP SFSWAP COA6 TEX10 NCAPH REV3L GOSR2 CDC73 TFRC LSM5 MRPS14 PSMC4 ATP5F1A POLG2 UPF1 UFM1 HNRNPU MEPCE ELP2
MRPL17 TPI1 CCDC174 GTF3C4 NUP62 PPARGC1B RRP15 NCKAP1 KCMF1 FAM25G UQCRB MAD2L1 MRPL32 RIC1 NDUFA6 TUBGCP4 PPAT ANAPC4 ATR DOLK PHAX MRPL16 THAP12 SLC25A3 SULT1E1
USP37 DIS3 MRPS35 DDX59 FERMT2 MED7 FAF2 SRP68 EXOSC7 TSEN54 LCMT1 POP1 MIOS TIMM44 DDX19A HECTD1 NAT10 TMED2 LINC03124 OTOP1 INS CYB5B CFAP20 UBA5 CDK2
ALG1 CEP131 CTR9 SRF RPRD1B TICAM2 DR1 ORC4 COPS2 EMC7 RAB7A NOP9 NPM1 HMGCS1 TAF8 METAP2 NOL12 ALG1L1P NDUFB3 YAE1 NAA25 ZNF492 FPGS NDUFA2 YBX1
NBPF3 SPRTN TMEM258 MTRNR2L8 AQR UBA52 COASY MRPL22 GRB2 ACIN1 ARFRP1 SETD1A TRMT10C PRPF40A LARS2 NSMCE1 EIF4G2 BCAR1 HNRNPL RPS7 DDX18 GLE1 RFK THOC5 MCMBP
TIMM9 CSNK1A1 UTP23 UBE2H PPP1R7 VPS35 WTAP CNIH4 RNF8 CCNB1 EIF4G1 BANP IFITM2 RBBP4 CCT5 INTS8 AFG2A DHX36 BUB1 SLC38A2 MRPL53 NUP214 ATP5F1B DBF4 MLST8
PAICS FAM133B MCM6 RIOK2 DCLRE1B ZC3H18 NSMCE3 MRPS2 PELO UROD SEC63 SF3B6 TOMM20 THAP11 OIP5 SEM1 CMPK1 MRPS27 PCF11 SRSF6 DAP3 POLR3C CFL1 GTF2F2 NPEPPS
NXF1 TPR HMGCR BRD2 TSPYL5 AKIRIN2 ZFP69B IMPDH2 PEDS1-UBE2V1 STARD7 MYH9 AGAP6 MED22 ATP5MF RPS27 RNF168 POU5F1B ATP5F1D CENPA UQCRQ QRSL1 NFRKB RAD9A GTF2H2C CAND1
729574 CYB5R4 EXOC5 UBIAD1 SKIC8 NDUFAB1 SDHAF2 RAB10 RNF4 URI1 CHCHD1 BANF1 ZNF407 GTF2H1 MAU2 VPS37A TAF1B GTF2H4 TADA3 SEC61B ISG20L2 TBL3 KRTAP4-2 RHOQ ATP5PB
MRPL23 TPT1 ATP5PF MRPL54 NHP2 PFDN5 MYBL2 NSRP1 RGPD6 LTV1 HMGN2 AGAP5 RAC1 RINT1 NUP155 ARL4D ATP5ME CPSF6 NUBP2 TRAPPC5 NPAT LRRC37A3 BDP1 SETDB1 H2BC14
PSME1 CDCA5 STRIP1 ORC3 RTF1 TUBA1B NCOA4 CCNK TRAIP CAD OSTC SIN3A POTEG DHFR CCDC59 TACC3 NUP54 MTG2 CHMP3 GALP DNAJC9 ZNF335 CLSPN EXOC3 PES1
MRPL13 MRPL50 PRRC2A ZNG1C MRPS10 COX5A WDR70 NOTCH2NLA SRP9 NDE1 OPA1 LHX1 EMC4 MIPEP ELMO2 GADD45GIP1 ATL2 PPP1CB EIF4B SNRNP40 PCYT1A GTF3C5 DDX20 ADNP EEF2KMT
PREB COX15 ELOVL1 LDLR XRCC3 C9orf78 LENG8 BPTF STIL CS SSBP3 CCDC86 RPP30 METTL17 MRPS25 RPS2 UFL1 ABCF1 FNBP4 INTS14 MED17 TKT RPL41 SPATA31A6 MRPL20
BOP1 NRBP1 NPIPA1 MRPL3 NDUFS2 LDB1 NAMPT LAMTOR4 MYO1H NUDT4 AMD1 MZT1 ZNF217 EMC1 MRPL36 TRMT5 WDR25 NAA20 LAMTOR2 ANLN GCN1 URB2 KIF14 HMGB1 GJA3
PTBP1 LSM12 LIMS1 MRPL40 ZNF559 SPTLC1 CSTF3 NUP153 KDSR PI4KB FAM86B1 UTP25 DHX16 TRA2B PPIL2 CMIP HAPSTR1 CXXC1 CNN2 PDS5A ZBTB17 UGP2 TIMM23 USF2 NUCLEOLIN
BRCA2 GTPBP10 RNF20 MED20 MTERF4 NOL7 DARS2 NELFE SSBP1 GSTT2B FXN PTCD1 TYMS MRPS26 EPC2 LIG3 RNF40 SUPT4H1 SPDL1 STUB1 CHORDC1 RBMXL1 STON1-GTF2A1L SKA1 WASHC5
EFL1 SMARCE1 ZRANB2 TSEN2 KANSL1 NOB1 INO80 ZBTB7A RPL30 ZNHIT3 ATRIP NUBPL MRPS34 NDUFA10 FAM32A CEP85 TTI2 PPIE NAF1 PSTK ZNF816-ZNF321P TXNL4B ICE1 ATP5PO XRCC2
GFER ARPC2 CDH5 H2BC4 LIAS IBA57 TRUB2 SNRNP48 SEPHS1 MRPL2 PPME1 MRPL37 HNRNPR SART1 SAP130 GPX4 TIMM13 WASHC4 COG2 LCE1C TTF2 TCOF1 MED28 HSD17B12 VMA22
ACTB CDK11A ANAPC13 PHF12 GTF3C6 H2AX DOHH HLA-C NSUN4 TNNT2 INTS6 OR7A17 E2F6 SLC7A1 ANKRD49 CENPT CBLL1 GOLGA8K ENO1 KMT2D TIMCC COX19 SLC25A10 TMX2 NDUFS8
RTEL1 H2AC20 USP10 COX10 TOE1 SLC25A26 KDM8 PDPK1 TWF1 TSC2 RFC4 IRX3 POLG KRTAP5-7 PET117 NOC2L MRPL28 TUBB8 EEFSEC BRK1 CTU1 CHTF8 NDUFAF8 ICE2 PEF1
KLC2 PTPMT1 NDUFAF7 XRCC5 NUDC WDR24 LIG1 ZNF574 DPPA5 KDM2A MSTO1 NDUFAF3 KCNA10 CUL3 ELOF1 NDUFB7 RBM33 MFN2 LTB4R2 SINHCAF NUMA1 WARS2 KAT5 TSFM RAB6A
POLRMT C19orf25 GCSH COG8 PPIH ACTR3 CENPC SPTSSA VPS51 SRCAP LENG1 ADSS2 MED1 ANKRD36 WASHC3 UQCR10 LYRM2 SERBP1 HNRNPCL1 DDX6 ATP1B3 WDR33 RARS1 SEPSECS NUBP1
TMSB10 RHEB OLFML3 PPIL4 HSPE1-MOB4 SLC3A2 ADRM1 RPS21 MTERF3 WAC SLC4A7 FARSA LIN52 HAMP SMC5 CLASRP DDA1 CEP55 MRPL51 SPCS2 ANAPC10 EPS8L3 LIN54 GLMN RCC1L
KATNB1 TSLIG3B TELO2 BNIP1 BCDIN3D SLC35A1 KCTD10 TRIM49C TSEN34 DNAJC13 STAT5A WDR73 TIPRL ELL THG1L PRP4K COG4 PSAT1 H2AC12 ACTR5 DDX1 ZFC3H1 NELFCD ABHD11 SPDYE2
UBC STRAP NDUFS7 RCL1 ZNF253 BCAS2 AAAS SRFBP1 NKAPD1 MAPRE1 SNAPC4 DDX52 EDC4 MOG SMC6 PPP2R3C PARS2 NDUFB9 SLC9B1 CRLS1 GPR179 METTL1 CCT6A LST1 RANBP2
CRIPTO KCNE2 NFYA E4F1 EXOC4 PAGR1 GNB1L FOSL1 PPRC1 TAF1A H2BC6 DCTN4 DCTN1 PLGLB2 ELOC NOLC1 PSMD8 SP2 NDUFA3 KRT8 PTPN1 SQLE STIMATE-MUSTN1 FRG2 SDHA
NUP160 DDX39B BCL2L1 GLRX5 ACAD9 POP7 MYBBP1A TP53RK FDXR HOXC10 PAXIP1 COG1 NDUFV2 SLBP DNAJC19 CTDNEP1 PTK2 ZWINT WSB2 EIF3F C1QTNF4 CHD1 MRPL19 FZR1 TGS1
ABHD13 RTTN PPP2R2A GNL3 GSDMA POLQ EIF2S2 TIPIN HS6ST1 SUGT1 ZNF254 USP7 HOXD11 NFKBIE MAX ZNHIT6 RB1CC1 PPP4R2 SDAD1 NUDCD3 GTF3C1 TUBGCP6 CEBPZ MTRF1L EXOC7
DLST ORC5 NOPCHAP1 USP17L5 UBR5 SLC39A10 SRPRB CAMSAP2 DIMT1 RPP38 CEBPB AATF MCM3 ITGAV NPIPB5 DNAJC11 BRCA1 DYNLL1 MXRA7 OR11H1 GTF3C2 RRP9 PRKRIP1 TUBA1A EP300
DTD2 PDCD6 FBXO47 INTS12 GATC CPNE7 GTF2H2 DPH6 CARS2 WDR26 CYS1 SRRT ARID4B DDX46 MRPL24 ZNF442 ACD CWF19L2 DPY30 TBP PPP1CA HSCB COMMD8 OR6C6 ALYREF
GABPA RBBP6 HSP90B1 CMAS NCAPD2 OGDH DRG1 SIGLEC14 ANAPC15 CNOT2 NDUFB5 KPNA6 PALB2 SARNP UBA6 MIMS1 MED31 MCM10 ELOA3BP GPAT2 CHMP1A ASH2L NDUFAF1 CCT7 TRMT6
ARGFX INTS15 NDUFS3 KXD1 INTS13 DCPS TRIP12 SLC1A5 NDUFA5 DCAF6 PIK3R4 SPDYE1 RPS19BP1 MAPKAP1 TRIT1 NOL11 WBP4 PPCDC YY1 GTF2H3 PEX1 MRPL30 GGNBP2 NOP53 ZSCAN20
INTS2 RPIA ESPN CKAP2L INO80B RMND1 WDR83 RANBP3 DPH1 HSF1 VEZT PSD4 LAMTOR3 ASPM GOLGA6L1 AK6 SAMHD1 SYPL2 RPL28 MST1 VPS29 LRRC1 UBE2D3 DNAJB12 IL1R1
TPM4 TFB1M TAF4 TIMMDC1 FDPS PPHLN1 RGP1 EXOC1 CDKL2 SMG7 TFDP1 OGA VPS39 GET3 ORC1 ZNF468 MDC1 CEP152 RPL17-C18orf32 ZNF236 GAK PRPF18 TMEM97 TEFM GPR61
HDAC7 AP1G2 UAP1 ATP13A1 ZNF469 SRP19 MED27 PTDSS1 SYT15 TSSK3 LARP4 MRPL47 LSM11 FBXW11 MMAB HJURP NOM1 PRPF39 SEPTIN2 YPEL1 NDUFC2 NUCB1 DPPA2 COX11 UNC50
RBIS ASCC3 UBE2C ENSA STT3B CENPP DPM2 FBXO28 CBLN1 NISCH SUGP2 KRT17 TERF1 BUD13 DLD SETD1B MYCBP COMMD3 MRPL1 IGSF3 NDUFAF4 DIPK1A ATP5MG MTRNR2L1 RPUSD4
PRODH GMNN ZEB2 STK11 CLCC1 OR1E2 NDUFA9 CACNB3 CSDE1 BET1 TAF12 NFATC2IP ZW10 NPB CCDC93 RRAGC HOXD13 MRPS18A GART SMIM7 DNLZ TIMM29 DNTTIP2 RMND5A TVP23C
HMGA1 CCP110 PABIR1 PMVK PALM UCHL5 PXN PSPC1 H2AC4 COX16 PIGH RELA MAEA DNAJB6 MAGOH TANK H2AC8 MRPL46 OR2T29 SRD5A3 COQ7 VPS45 VPS4A CRIPT MED21
ACLY MED29 ZNF687 PGPEP1 DERL2 DNAJA1 KLF7 CPAMD8 SRPRA KRT10 DENND2C GOLGA6B ATPAF2 GATAD2A MRPS30 VCPIP1 EXOSC9 ZNF551 TROAP UBXN4 VPS16 SPATA31G1 MYB ACOT12 GEMIN7
CMKLR1 PPY FLII FTSJ3 MKRN1 OST4 SCO1 OR2T3 CDC26 PMM2 CDCA3 COA5 RANBP10 OS9 AURKAIP1 PCNP TSC22D2 ZCCHC9 TBC1D3F SOD2 TM7SF2 MGAT2 NCOA5 MAP2K7 CPOX
MTCH2 USP39 CTBP2 C16orf86 GMEB2 RPL13A CHKA GTF3C3 ZC3H13 MIX23 AP4S1 NDUFAF5 PPIA SGPP1 RAC3 TBL1XR1 ZGPAT MARCHF9 WWTR1 LIPT1 EML2-AS1 MBD3L2 AHCYL1

Screen: Cell-essential genes in MOR/CPR
To identify gene hits at an FDR < 0.05, ORCS estimated FDRs for the CERES Avana dataset using customized gold-standard positive and negative sets of genes. The custom positive set included genes essential in at least 90% of cell lines in both the CERES Avana dataset (PMID:29083409) and the 10 lines included in Bertomeu et al. (PMID:29038160). The custom negative set included genes essential in zero cell lines from one of the two datasets and in <=10% of the other dataset.
Cells: MOR/CPR (Lung Adenocarcinoma Cell Line)
Setup: Timecourse, 21 Days
Phenotype: cell proliferation
